Gene list: Differentially Expressed Soluble Proteins In Hippocampus Of 5 Wk R6/2 Mice PXD004973
Species: Homo sapiens
Database: Enrichr library HDSigDB Human 2021
Set type: gene signatures collected for Huntington's disease research
Resource: https://www.hdinhd.org/

Genes (172):
AUP1, ARL16, CLIP1, SEMA3B, KLHL17, ELK1, G2E3, RAB39A, FAM219A, TVP23C, TRA2A, SMYD3, BCAR1, GRID2, KRT23, BTBD7, SARNP, PRKY, FKBP1A, ESRRG, RBKS, ISG20L2, FER, YWHAE, KATNAL2,
L2HGDH, ARFGEF3, DIO2, CCNDBP1, CAMK2D, SIX3, CDC7, RALGAPB, ARFGAP3, OMP, RAB26, SMNDC1, DCTPP1, PRKACB, FRA10AC1, ABHD15, RPP25L, CCNC, RTP4, PRKX, FKBP1C, PLBD2, TVP23C-CDRT4, SNIP1, RICTOR,
AFG2A, WIZ, HYKK, ARFGAP1, DIP2B, HRH3, CEPT1, TNC, POLE2, FHIP1B, L3MBTL3, GRB14, DUS2, STAT5A, GLMP, PAQR4, SMOC1, ARL4C, MVK, CEP164, CPPED1, ARPC1B, H3C15, SPOCK3, FGR,
NUBP2, GOLGA7B, PEX11A, RAD51B, FAM114A1, ARHGAP10, SH2B2, PNISR, CDKN2A, B4GALNT4, MIER1, NRP2, NAA38, TIMELESS, ST7L, ZSWIM9, DMAC1, WDR20, KLHDC7A, SCYL3, LURAP1L, ZFAND2B, PIP5K1B, MTA3, ZFHX3,
FBXL8, CHST11, H3C2, ZFYVE27, POLR2K, YBX3, CA11, BEND5, HCN2, GAS6, H3C13, PLPPR3, ZNF428, SYNCRIP, PMM2, BST1, EEF1D, CUX1, TVP23B, ACP1, SIRT4, LSS, RPAP3, FLYWCH1, SF3B2,
STX5, DPH5, GALNT13, UBXN7, KIAA1217, ESAM, SLC39A7, ORC3, KDM4A, SKIL, RPA2, SPTB, LRP8, PTOV1, UBR1, ASAP1, DAPP1, PRKRIP1, UTRN, ARHGAP19, CDKN2B, ADGRL3, FAM120C, CEP162, AOAH,
USP7, GALNT1, PRIM2, POP4, PMVK, RIOX1, BUB1B-PAK6, H3C14, PEX5L, VPS53, PAK6, SDR39U1, NME6, APLP1, PKP4, UNC13A, PDS5A, ISOC2, ZNF668, TSLIG3A, EGFLAM, AP3M2
